Organism: Homo sapiens
Source: Harmonizome dataset Tahoe Therapeutics Tahoe 100M Perturbation Atlas
Set type: drug perturbation
Association: gene-drug perturbation associations by differential expression of gene following drug perturbation
Measurement: gene expression by RNA-seq

Increased expression (100):
- HSPA5 (heat shock protein family A (Hsp70) member 5)
- CXCL8 (C-X-C motif chemokine ligand 8)
- FNDC3B (fibronectin type III domain containing 3B)
- MYH9 (myosin heavy chain 9)
- SOD2 (superoxide dismutase 2)
- YWHAQ (tyrosine 3-monooxygenase/tryptophan 5-monooxygenase activation protein theta)
- TRIO (trio Rho guanine nucleotide exchange factor)
- SPTBN1 (spectrin beta, non-erythrocytic 1)
- ZFAND3 (zinc finger AN1-type containing 3)
- SPAG9 (sperm associated antigen 9)
- PTPRJ (protein tyrosine phosphatase receptor type J)
- POTEF (POTE ankyrin domain family member F)
- YWHAZ (tyrosine 3-monooxygenase/tryptophan 5-monooxygenase activation protein zeta)
- ASPH (aspartate beta-hydroxylase)
- NAMPT (nicotinamide phosphoribosyltransferase)
- ABTB2 (ankyrin repeat and BTB domain containing 2)
- DDIT4 (DNA damage inducible transcript 4)
- HNRNPU (heterogeneous nuclear ribonucleoprotein U)
- NPM1 (nucleophosmin 1)
- ICAM1 (intercellular adhesion molecule 1)
- MBNL2 (muscleblind like splicing regulator 2)
- CRIM1 (cysteine rich transmembrane BMP regulator 1)
- SUCO (SUN domain containing ossification factor)
- G0S2 (G0/G1 switch 2)
- PTK2 (protein tyrosine kinase 2)
- JAK1 (Janus kinase 1)
- ANKRD11 (ankyrin repeat domain 11)
- HIVEP2 (HIVEP zinc finger 2)
- ANKRD33B (ankyrin repeat domain 33B)
- DYRK1A (dual specificity tyrosine phosphorylation regulated kinase 1A)
- FMNL2 (formin like 2)
- SMAD3 (SMAD family member 3)
- RBM39 (RNA binding motif protein 39)
- TXNRD1 (thioredoxin reductase 1)
- HNRNPA2B1 (heterogeneous nuclear ribonucleoprotein A2/B1)
- QKI (QKI, KH domain containing RNA binding)
- ADAM17 (ADAM metallopeptidase domain 17)
- APP (amyloid beta precursor protein)
- COG5 (component of oligomeric golgi complex 5)
- ZCCHC7 (zinc finger CCHC-type containing 7)
- WAC (WW domain containing adaptor with coiled-coil)
- NRIP1 (nuclear receptor interacting protein 1)
- NRP2 (neuropilin 2)
- ANXA5 (annexin A5)
- MDM2 (MDM2 proto-oncogene)
- RAB1A (RAB1A, member RAS oncogene family)
- TFG (trafficking from ER to golgi regulator)
- CRY1 (cryptochrome circadian regulator 1)
- HSP90AB1 (heat shock protein 90 alpha family class B member 1)
- RHEB (Ras homolog, mTORC1 binding)
- PPP1R15A (protein phosphatase 1 regulatory subunit 15A)
- HELZ (helicase with zinc finger)
- ADAM9 (ADAM metallopeptidase domain 9)
- SLC7A11 (solute carrier family 7 member 11)
- IFRD1 (interferon related developmental regulator 1)
- PLK2 (polo like kinase 2)
- FAT1 (FAT atypical cadherin 1)
- CNOT1 (CCR4-NOT transcription complex subunit 1)
- DENND2B (DENN domain containing 2B)
- HMGB2 (high mobility group box 2)
- UBE2H (ubiquitin conjugating enzyme E2 H)
- UBR5 (ubiquitin protein ligase E3 component n-recognin 5)
- COPA (coat protein complex I subunit alpha)
- ATP13A3 (ATPase 13A3)
- KYNU (kynureninase)
- HBP1 (HMG-box transcription factor 1)
- EIF3H (eukaryotic translation initiation factor 3 subunit H)
- DENND4A (DENN domain containing 4A)
- RBM33 (RNA binding motif protein 33)
- GPRC5A (G protein-coupled receptor class C group 5 member A)
- KMT2C (lysine methyltransferase 2C)
- PSME4 (proteasome activator subunit 4)
- YWHAG (tyrosine 3-monooxygenase/tryptophan 5-monooxygenase activation protein gamma)
- USP3 (ubiquitin specific peptidase 3)
- AKT3 (AKT serine/threonine kinase 3)
- LRRFIP2 (LRR binding FLII interacting protein 2)
- WASL (WASP like actin nucleation promoting factor)
- RAD21 (RAD21 cohesin complex component)
- TPM3 (tropomyosin 3)
- MKLN1 (muskelin 1)
- CHD1 (chromodomain helicase DNA binding protein 1)
- PPP1R15B (protein phosphatase 1 regulatory subunit 15B)
- VMP1 (vacuole membrane protein 1)
- RAB10 (RAB10, member RAS oncogene family)
- ARIH1 (ariadne RBR E3 ubiquitin protein ligase 1)
- WDR43 (WD repeat domain 43)
- CXCL2 (C-X-C motif chemokine ligand 2)
- PALM2AKAP2 (PALM2 and AKAP2 fusion)
- ANXA1 (annexin A1)
- NAP1L4 (nucleosome assembly protein 1 like 4)
- RPS2 (ribosomal protein S2)
- TNFRSF10B (TNF receptor superfamily member 10b)
- FXR1 (FMR1 autosomal homolog 1)
- TLE4 (TLE family member 4, transcriptional corepressor)
- TSC22D2 (TSC22 domain family member 2)
- ARRDC3 (arrestin domain containing 3)
- PDLIM5 (PDZ and LIM domain 5)
- RASA2 (RAS p21 protein activator 2)
- SBF2 (SET binding factor 2)
- EPB41L2 (erythrocyte membrane protein band 4.1 like 2)

Decreased expression (100):
- FRMD4A (FERM domain containing 4A)
- IGFBP3 (insulin like growth factor binding protein 3)
- VIM (vimentin)
- TMSB10 (thymosin beta 10)
- SPARC (secreted protein acidic and cysteine rich)
- HLA-B (major histocompatibility complex, class I, B)
- CP (ceruloplasmin)
- SCD (stearoyl-CoA desaturase)
- MT2A (metallothionein 2A)
- FTL (ferritin light chain)
- NDRG1 (N-myc downstream regulated 1)
- APOL1 (apolipoprotein L1)
- TPT1 (tumor protein, translationally-controlled 1)
- ZFP36L1 (ZFP36 like 1 zinc finger CCCH-type)
- B2M (beta-2-microglobulin)
- CCL2 (C-C motif chemokine ligand 2)
- RPL35A (ribosomal protein L35a)
- PLIN2 (perilipin 2)
- CTSD (cathepsin D)
- HLA-C (major histocompatibility complex, class I, C)
- ARL4C (ARF like GTPase 4C)
- RAI14 (retinoic acid induced 14)
- IFI16 (interferon gamma inducible protein 16)
- P4HB (prolyl 4-hydroxylase subunit beta)
- CKAP4 (cytoskeleton associated protein 4)
- CA12 (carbonic anhydrase 12)
- RRBP1 (ribosome binding protein 1)
- ZMYND8 (zinc finger MYND-type containing 8)
- IFI6 (interferon alpha inducible protein 6)
- S100A6 (S100 calcium binding protein A6)
- IFITM3 (interferon induced transmembrane protein 3)
- CD82 (CD82 molecule)
- TFPI2 (tissue factor pathway inhibitor 2)
- NUCKS1 (nuclear casein kinase and cyclin dependent kinase substrate 1)
- TFPI (tissue factor pathway inhibitor)
- HM13 (histocompatibility minor 13)
- STAT1 (signal transducer and activator of transcription 1)
- CD63 (CD63 molecule)
- TSHZ2 (teashirt zinc finger homeobox 2)
- HLA-A (major histocompatibility complex, class I, A)
- PFN1 (profilin 1)
- LOXL2 (lysyl oxidase like 2)
- RPL23 (ribosomal protein L23)
- ITGA3 (integrin subunit alpha 3)
- S100A11 (S100 calcium binding protein A11)
- EIF2AK2 (eukaryotic translation initiation factor 2 alpha kinase 2)
- CBX3 (chromobox 3)
- CD44 (CD44 molecule (IN blood group))
- MRPS6 (mitochondrial ribosomal protein S6)
- TM4SF1 (transmembrane 4 L six family member 1)
- RPL12 (ribosomal protein L12)
- IFI27 (interferon alpha inducible protein 27)
- RPS19 (ribosomal protein S19)
- LAMB3 (laminin subunit beta 3)
- GPC6 (glypican 6)
- CDCP1 (CUB domain containing protein 1)
- ADM (adrenomedullin)
- GCC2 (GRIP and coiled-coil domain containing 2)
- OSMR (oncostatin M receptor)
- PDE4D (phosphodiesterase 4D)
- IFITM1 (interferon induced transmembrane protein 1)
- HLA-E (major histocompatibility complex, class I, E)
- TPM1 (tropomyosin 1)
- CLMP (CXADR like cell adhesion molecule)
- SLC16A3 (solute carrier family 16 member 3)
- CALD1 (caldesmon 1)
- P3H2 (prolyl 3-hydroxylase 2)
- SERF2 (small EDRK-rich factor 2)
- BNC2 (basonuclin zinc finger protein 2)
- RPL34 (ribosomal protein L34)
- ANXA4 (annexin A4)
- RPL37A (ribosomal protein L37a)
- EHBP1 (EH domain binding protein 1)
- OXR1 (oxidation resistance 1)
- RTN4 (reticulon 4)
- RPL9 (ribosomal protein L9)
- IFIH1 (interferon induced with helicase C domain 1)
- CUX1 (cut like homeobox 1)
- TANC2 (tetratricopeptide repeat, ankyrin repeat and coiled-coil containing 2)
- SERPINE2 (serpin family E member 2)
- TUBA1B (tubulin alpha 1b)
- PRRC2C (proline rich coiled-coil 2C)
- KPNB1 (karyopherin subunit beta 1)
- RPS13 (ribosomal protein S13)
- VCL (vinculin)
- FN1 (fibronectin 1)
- LITAF (lipopolysaccharide induced TNF factor)
- TMED9 (transmembrane p24 trafficking protein 9)
- CYBA (cytochrome b-245 alpha chain)
- MMP7 (matrix metallopeptidase 7)
- PPIG (peptidylprolyl isomerase G)
- ABCA1 (ATP binding cassette subfamily A member 1)
- ARPC2 (actin related protein 2/3 complex subunit 2)
- NUCB2 (nucleobindin 2)
- RNASET2 (ribonuclease T2)
- CMIP (c-Maf inducing protein)
- TMEM165 (transmembrane protein 165)
- HSP90B1 (heat shock protein 90 beta family member 1)
- SQLE (squalene epoxidase)
- LOC102724023 (glutamine amidotransferase class 1 domain containing 3B)

Set: Berberine (chloride hydrate)_A498
Berberine (chloride hydrate) perturbation in A498 cell line (Tahoe Therapeutics)
